Gene list: CPC001 PC3 6H-pd 407824-10.0
Species: Homo sapiens
Database: Enrichr library LINCS L1000 Chem Pert
Set type: genes differentially expressed after treatment with a drug or compound
Resource: https://clue.io/

Up-regulated or higher (59):
- DNMT1 (DNA methyltransferase 1)
- ATG9A (autophagy related 9A)
- PAX8 (paired box 8)
- ASRGL1 (asparaginase and isoaspartyl peptidase 1)
- BTF3P11 (basic transcription factor 3 pseudogene 11)
- FOXC2 (forkhead box C2)
- AP2S1 (adaptor related protein complex 2 subunit sigma 1)
- APOE (apolipoprotein E)
- EI24 (EI24 autophagy associated transmembrane protein)
- CLN8 (CLN8 transmembrane ER and ERGIC protein)
- REEP4 (receptor accessory protein 4)
- CTSB (cathepsin B)
- KCND3 (potassium voltage-gated channel subfamily D member 3)
- MAPKBP1 (mitogen-activated protein kinase binding protein 1)
- PLEKHH3 (pleckstrin homology, MyTH4 and FERM domain containing H3)
- C2CD5 (C2 calcium dependent domain containing 5)
- COPS8 (COP9 signalosome subunit 8)
- CACNG5 (calcium voltage-gated channel auxiliary subunit gamma 5)
- DPT (dermatopontin)
- COPZ2 (coat protein complex I subunit zeta 2)
- CYP2W1 (cytochrome P450 family 2 subfamily W member 1)
- BTBD2 (BTB domain containing 2)
- ACTG1 (actin gamma 1)
- ARHGAP35 (Rho GTPase activating protein 35)
- TRIM13 (tripartite motif containing 13)
- ATXN2L (ataxin 2 like)
- SLC27A3 (solute carrier family 27 member 3)
- SFRP1 (secreted frizzled related protein 1)
- IFNGR1 (interferon gamma receptor 1)
- RPA1 (replication protein A1)
- WSB2 (WD repeat and SOCS box containing 2)
- EPS8L1 (EPS8 signaling adaptor L1)
- GRID2 (glutamate ionotropic receptor delta type subunit 2)
- AURKA (aurora kinase A)
- GLP2R (glucagon like peptide 2 receptor)
- ARHGEF18 (Rho/Rac guanine nucleotide exchange factor 18)
- ATP6V0E1 (ATPase H+ transporting V0 subunit e1)
- RREB1 (ras responsive element binding protein 1)
- TAF1A (TATA-box binding protein associated factor, RNA polymerase I subunit A)
- RPAP1 (RNA polymerase II associated protein 1)
- NPEPL1 (aminopeptidase like 1)
- STUM (stum, mechanosensory transduction mediator homolog)
- ALOX5AP (arachidonate 5-lipoxygenase activating protein)
- COL11A1 (collagen type XI alpha 1 chain)
- ADCY2 (adenylate cyclase 2)
- CDHR1 (cadherin related family member 1)
- MNAT1 (MNAT1 component of CDK activating kinase)
- NOC2L (NOC2 like nucleolar associated transcriptional repressor)
- APOA1 (apolipoprotein A1)
- TBC1D1 (TBC1 domain family member 1)
- CRY2 (cryptochrome circadian regulator 2)
- CDH3 (cadherin 3)
- ERLIN1 (ER lipid raft associated 1)
- DYNC2LI1 (dynein cytoplasmic 2 light intermediate chain 1)
- ADH5 (alcohol dehydrogenase 5 (class III), chi polypeptide)
- ATF4 (activating transcription factor 4)
- UBE2C (ubiquitin conjugating enzyme E2 C)
- UGCG (UDP-glucose ceramide glucosyltransferase)
- CREB3L1 (cAMP responsive element binding protein 3 like 1)

Down-regulated or lower (42):
- ADCY1 (adenylate cyclase 1)
- AQP1 (aquaporin 1 (Colton blood group))
- ATP2B2 (ATPase plasma membrane Ca2+ transporting 2)
- BDH2 (3-hydroxybutyrate dehydrogenase 2)
- CACNB2 (calcium voltage-gated channel auxiliary subunit beta 2)
- CALM1 (calmodulin 1)
- CCNC (cyclin C)
- CCND3 (cyclin D3)
- CDC42 (cell division cycle 42)
- CENPC (centromere protein C)
- CHML (CHM like Rab escort protein)
- CHRNA5 (cholinergic receptor nicotinic alpha 5 subunit)
- CRHR2 (corticotropin releasing hormone receptor 2)
- CYLD (CYLD lysine 63 deubiquitinase)
- DDX3X (DEAD-box helicase 3 X-linked)
- DDX4 (DEAD-box helicase 4)
- DOP1A (DOP1 leucine zipper like protein A)
- DRAM1 (DNA damage regulated autophagy modulator 1)
- EED (embryonic ectoderm development)
- EML3 (EMAP like 3)
- ERCC5 (ERCC excision repair 5, endonuclease)
- GJB5 (gap junction protein beta 5)
- HCG4B (HLA complex group 4B)
- HUS1 (HUS1 checkpoint clamp component)
- KLHL21 (kelch like family member 21)
- MAPKAPK2 (MAPK activated protein kinase 2)
- MELK (maternal embryonic leucine zipper kinase)
- NCK2 (NCK adaptor protein 2)
- NPHS1 (NPHS1 adhesion molecule, nephrin)
- NPHS2 (NPHS2 stomatin family member, podocin)
- NPR2 (natriuretic peptide receptor 2)
- NRIP3 (nuclear receptor interacting protein 3)
- NUS1P3 (NUS1 pseudogene 3)
- PGRMC1 (progesterone receptor membrane component 1)
- PHGDH (phosphoglycerate dehydrogenase)
- PPP2R5D (protein phosphatase 2 regulatory subunit B'delta)
- RECK (reversion inducing cysteine rich protein with kazal motifs)
- RUVBL1 (RuvB like AAA ATPase 1)
- SEC61A2 (SEC61 translocon subunit alpha 2)
- SNTB2 (syntrophin beta 2)
- SPAG7 (sperm associated antigen 7)
- YRDC (yrdC N6-threonylcarbamoyltransferase domain containing)
